Organism: Homo sapiens
Source: Enrichr library LINCS L1000 Chem Pert
Set type: genes differentially expressed after treatment with a drug or compound
Resource: https://clue.io/

Up-regulated or higher (77):
LMO4, DPYSL4, PRB1, PPWD1, AASS, ATP2A3, PSMB5, NR0B2, GPR153, NTRK2, NFX1, PSMC6, EIF5A, GFAP, AVEN, PPP1R15A, HNRNPA3, PIGF, CXCR5, EPHX2, HNRNPL, DPYD, CAND1, UBOX5, PPP2R3C,
ZNF83, CACNA1I, CALU, EI24, ZNHIT6, CEP104, SLC26A1, CTBP2, ADA, AKAP9, ATP2B3, ITGB2, NTS, FTSJ1, FAM149B1, PRPF18, KRT19P2, HSP90B1, ZSCAN2, NOX4, OAT, LAMB4, ZNHIT3, SYNRG, HAVCR1,
IMPG1, ZSCAN18, TNNT3, IGHMBP2, TMT1A, PNP, RAB14, BTD, ACAD8, ZNF821, INKA2, LILRB3, OPRM1, KDELR2, CRX, AHCYL2, ITGA2B, CREB3L1, OGFOD1, CLEC7A, TBC1D1, ADCK2, DTNA, CLCNKB, GFI1,
ADAMTS8, HBB

Down-regulated or lower (110):
DCAKD, ERBB2, ALDH3B1, RBM15B, ATN1, ARID3B, AKAP13, CD3G, ZC2HC1C, RAB31, PIP4K2B, GH1, CEACAM5, BNC2, CD7, GREM2, CCR3, B3GALT1, PSME2, ADCY1, AKR1C1, CCL18, BCL6, H4C4, HNRNPH2,
RAB27A, CA12, SATB1, KAT6A, DRD1, CDT1, EP300, AP3S2, HEMK1, CMPK1, ARHGAP35, CES3, CALCRL, HAUS6, TOPBP1, CHCHD7, PGGHG, CALR, FRMPD1, ASPH, ABCC2, AMZ2, BCLAF1, CLEC16A, ANKRD2,
GNAO1, ASIC3, DOCK9, DHX9, ASGR2, GREM1, ATP2A3, CCDC81, DVL3, ATP8B4, ACTB, SYPL1, ADAMTS8, CTRL, CREBBP, KIF14, CAPRIN1, CD81, C14orf93, ASH1L, BABAM2, KHDC4, ELAVL4, DDX19A, GPX1,
EPX, ACACB, LAGE3, IQGAP1, CASKIN2, CTNND1, DUSP3, ASB4, LSR, APOC4, CAPRIN2, MYL9, ACTL7A, FGFR1, DECR1, TACC2, TM9SF3, BRCA2, ASMT, ALDOC, FOLH1, CPNE3, ARMH3, CD4, EGFR,
MNAT1, CLN3, ARL4C, CYP1A1, FST, EXOC2, AMT, GATA4, CDKN1A, ZNF586

Set: CPC008 MCF7 24H-BRD-U88878891-10.0
